Gene set: Plasmodium chabaudi_mouse_white blood cells (WBCs) from spleen_GDS2524_microbe:185
Species: Mus musculus
Database: Enrichr library Microbe Perturbations from GEO
Study: GDS2524
Set type: genes differentially expressed after infection
Resource: http://www.ncbi.nlm.nih.gov/geo/

Up-regulated or higher (396):
Phf10, Psmb4, Oaz1-ps, Phb2, Plin2, Cox5a, Lsm3, Acsl5, Uqcrb, Rps26, Pomp, Sec61b, Ifi205, Hspa8, Pkm, Cct5, Lsm4, Iglv1, Naca, Bud31, Cks2, Snrpd2, Txndc5, GM3601, Hmbs,
Rpl7a, GM19420, Slc25a3, Rbbp7, Tgm2, Ly6a, Cct6a, Arhgdia, H2ac23, Rpl36al, Glrx, Ifi30, Tcp1, Prdx1, Mcm2, Ccr6, Ndufb8, Ybx1, Uba52, Pdcd5, Sdcbp, Sec61g, Nme1, Psme1, Cox4i1,
Chchd2l2, Laptm4a, Ndufa8, Set, Akr1a1, P4hb, LOC100503055, Psma2, Igkv9-120, Top2a, Eif5a, GM20253, Ppia, Ctsc, Ifi27l2a, Rpl10a, Nutf2, Rpl24, Psap, Psmd8, Prelid1, Snu13, Pclaf, Snrpe, Lig1,
Nedd8, Hmgb2, Atp5f1b, Pnp, Ppp1ca, Ahsp, Ptma, Plac8, Banf1, Gpi1, AU020206, Kars1, Tkt, Ighg1, Eif3c, H2-T23, Pnp2, Atp5mf, Pgam1, Atp5mc3, Pabpc4, Gm12508, Mad2l1, Tfdp1, Hspd1,
Spcs1, Gars1, Psmb7, Morf4l2, Saa3, Tcl1b3, Anapc5, Eif3i, Ndufa1, Gzmb, Psma3, Psmb6, Ube2s, Eno1b, Psmb3, Igkv12-46, Hsp90b1, Hprt1, Atp5mc2, Psmb8, Eif4h, Etfb, Rpl10, Txn1, Cdc34,
D17H6S56E-5, Ndufb7, Tgtp1, Kpna2, Eif3g, Ctsz, Igkv6-23, Mki67, Hspe1, Vim, Ssrp1, Slpi, C1qbp, Irgm1, Ranbp1, Psmb10, Ppa1, Gpx1, Ezh2, Fcgr4, Lgals3, Snrpb, Ccnb2, Ldha, Ighg3,
Ca2, Snrpg, Rpl17-ps10, Impdh2, Nars1, Fabp5, Edem1, Hsp90ab1, Hmgb1, Cox5b, Fth1, Gm8225, Uqcr11, Psmc2, Gm5643, Tomm6, Mt2, Ctse, Ly6c1, Sdhb, Uqcrc2, Cenpa, Npm1, Atp5f1a, Eif3d,
Tmem14c, Nudt21, Mif, Ndufs3, Ppp1cc, Cxcr3, Ctsd, Ndufa11, Igkv15-103, Slbp, Actg1, Psmd1, Phf5a, Cndp2, Cdc20, Ndufv3, Psmd6, Ddx39a, Cox6b1, Cox6c, Aldoa, Nme2, Arpc3, Cdk1, Eif3b,
Ighm, Mrpl12, Jchain, GM19974, Cox7a2, Dek, Gstp1, Gzma, Cltc, Tomm5, Nop10, Psmd2, Phgdh, LOC100504949, Cxcl9, Creld2, Xbp1, Lrrc59, Gapdh, Ddost, Igkv4-72, Mpeg1, Selenoh, Cops3, Tma7,
Mcm5, Eef1g, Igkv8-30, Aqp1, Mcm7, H2ax, Ighg2b, Atp5mc1, Psma5, Tfg, Pgk1, Ndufv2, Cks1b, U2af1, Isg20, Cox6a1, Bsg, Paics, Ncapd2, Ighg, Ndufc2, Ctsb, H2az1, Ca1, Calr,
LOC433053, Hmga1b, Ifitm3, Uqcrfs1, Rpl4, Psmb5, Srgn, Ftl1, Ptbp1, Arpc4, Rexo2, Ywhae, Tnfrsf4, Gbp7, Tmed2, Nucleolin, Manf, Eef2, Sap18b, Mt1, Sod2, Tuba1b, Fen1, Fcgr2b, Vdac1,
Erh, Psma4, Gm11847, Psmc3, Ube2c, Psme2, Psmb2, Lilrb4a, Hint1, Tipin, Lgals3bp, Ssr2, Hmgb3, Gdi2, Rbm3, Hsp90aa1, Pfn1, Cyc1, Bcl2a1a, Tubb5, Cdk2ap1, Blvrb, Tk1, Cfl1, Tpi1,
Hmgn2-ps1, Rps2, Pebp1, Actr2, B2m, Picalm, Eif4a1, Efhd2, Gm4076, Eaf2, Gm16374, Rpl41, Parp9, Ybx3, Clptm1l, Atp5pf, Got2, Gbp2, AW112010, Prdx2, Psma7, Lgmn, Csnk2b, Rpl28, Prmt1,
Atp5f1d, Anp32b, Snrpd1, Ccna2, Cct2, Cycs, Alyref, Cstb, Ppib, Gm10709, Dnajb11, Psmb9, Sumo2, Rps27l, Pou2af1, Stmn1, Ssr3, Ube2l3, Hnrnpu, Sec11c, Birc5, Sub1, Vdac2, Serpina3g, Rplp0,
Atp5pb, Rpn1, Psmd14, Slc25a5, Rab5if, Micos10, Hmox1, Pdia3, Pcna, Vcp, Tgfbi, Rrm2, Ostc, Rrm1, Cox8a, Coxfa4, Rpn2, Mcm6, Eif6, Gm3579, Cct7, Hnrnpab, Srm, Uqcrc1, Rpl11,
Mdh2, Polr2l, Ifi47, Atp5f1c, C1qtnf12, Ermap, Ndufs8, Ran, Igkv6-25, Nhp2, Atp5me, Lgals9, Esd, Lgals1, Timm23, Igtp, Spcs2, Iigp1, RAB1, Ptpn1, H2-K1

Down-regulated or lower (204):
Junb, Tprg1l, Il1b, Rbm39, Ly6d, Rhob, Rnf167, Laptm5, Coro1a, Fcna, Tsc22d3, H2-Ob, H2-Ab1, Tmsb4x, Vasp, Gm20559, Blk, Rps10, Dgka, Rps29, Mcl1, Eif1, S100a10, Rpl19, S100a9,
Eif4a2, Thy1, Arhgap4, Rac2, Rplp2, Rpl26, Mycbp2, Cyba, Foxp1, H3f3b, Srsf5, Rpl5, Rpl9, Rpl13a, Rpl34, Rps7, Gpbp1, Atp1b3, Sash3, Rgs2, Cd19, Clk1, Rpl18, LOC100048552, Ptpn18,
Rps3, Smim14, Ankrd44, Rpl37a, Gimap3, Trav9d-3, Cd55, Dtx1, Cd52, Adgre5, Lsp1, Ripor2, Dock2, Fxyd5, Gimap6, Saraf, Txnip, Psenen, S100a8, Zfp36l1, Fau, Rplp1, Rps4x, H2-Aa, Tmsb10,
Rpl21, Hba-a2, Tpt1, Rps28, Rpl12, Tcrb-J, Rpl17-ps9, Rabac1, LOC630855, Rgs14, Gm5805, Lyz2, Atf3, Cd3d, Lck, Rps23, Klf2, Rps27a, Ccr7, Gramd1a, Sh3bgrl3, Rps15, Cd74, Rpl27a, Tnfaip3,
H2-Eb1, Ets1, Cbx4, Tyrobp, Zfp36, Hbb-b1, Stk17b, Stk38, Dnajb9, Grcc10, Shisa5, Igh-VJ558, Gm12191, Ier5, Rpl39, Lyz1, Prkcb, Gga2, Sun2, Gm10268, Selplg, Ccnl1, Cd37, Cxcr4, Rpl31-ps12,
Rps9, Rps19, Btg1, Rps16-ps2, Rps24, Igfbp4, Spib, Ms4a1, Rps27rt, Ddx5, Ptprc, Hvcn1, Rpl38, Ubc, Ier2, Fos, Jund, Ablim1, Crip1, Plk2, Rps3a1, Nfkbia, Rps21, Fcer2a, Bach2,
Cd72, Emp3, LOC665506, Ptpn6, Arhgap45, Cr2, Mbnl1, Mndal, Egr1, Cytip, Ptprcap, Rpl13, LOC100044627, Rps14, Cd79a, Crlf3, Ddx17, Rps11, Btg2, Nr4a1, Sell, Arhgdib, Arhgef1, Swap70, Dusp2,
Klf6, Dusp1, Cd2, LOC381765, Cnn2, H3f5, Cd53, Rpl36a, Ltb, Ppdpf, Ppp1r15a, H3f3a, BC094435, Apoe, LOC100503721, Rgl2, Cd83, 3930401B19Rik, Rasgrp2, Gm6402, Cd8b1, Cd79b, Macf1, Stk10, Rps15a,
Rpl35a, Ypel3, Selenop, Limd2
